Organism: Homo sapiens
Source: Enrichr library Ligand Perturbations from GEO
Set type: genes differentially expressed after treatment with a ligand
Resource: http://www.ncbi.nlm.nih.gov/geo/

Up-regulated or higher (298):
ABCE1, ABCG2, ADAMTS1, AEN, AKR1C2, AKR1D1, ANKRD1, AOX1, AREG, ARHGAP11A, ARL14, ATAD2, ATF7IP2, B3GNT2, BAG2, BANK1, BCL2A1, BFSP2, BIRC3, BMAL2, BORA, BRCA2, BRIP1, BYSL, C14orf132,
CA12, CADPS2, CALCR, CALML4, CAV1, CCDC86, CCL2, CCL20, CCN5, CD44, CD83, CDC6, CDCA8, CDK1, CEBPD, CHEK1, CHML, CHRNA5, CITED2, CLIC4, COL21A1, CP, CSGALNACT1, CTPS1, CXCL1,
CXCL10, CXCL11, CXCL12, CXCL2, CXCL3, CXCL5, CXCL8, CYP51A1, DDX10, DDX21, DENND4A, DEPDC1, DEPTOR, DGKE, DIO1, DKC1, DLEU2, DNA2, DNAJB9, DOCK4, DUSP9, EGLN3, EGR3, ELOVL2, EML4,
ENPP2, ENTREP1, EPB41L3, ERCC8, ERLIN1, EXO1, EXOC5, F5, FAM216A, FBLN5, FGB, FGG, FHL2, FJX1, FKBP4, FLNB, FN1, FOS, FOXC1, FRK, FST, GAL, GALNT4, GBP1, GDF15,
GEMIN4, GLA, GLUL, GNA14, GPHN, GREB1, HEATR1, HJURP, HOMER2, HOXC4, HOXC5, HOXC6, HPSE, HSPA4L, HSPB8, ICAM1, ID1, ID4, IFNGR1, IFRD2, IGFBP4, IL17RB, IRS2, ISG20, KCNK5,
KCNV1, KIF18A, KIF2C, KLF4, KLRC1, KLRC3, KMO, KRT6B, LAMB3, LIF, LOC100506935, LRIG1, MAK16, MAMLD1, MAN1A1, MAP3K8, MCM10, MDN1, ME2, MGAT4A, MGP, MMP1, MMP10, MMP13, MOCOS,
MSMO1, MYBL1, MYC, MYO19, NAP1L2, NCS1, NDC1, NEIL3, NEMP1, NFE2L3, NFKB1, NMD3, NOC3L, NOL6, NOP56, NPY1R, NR3C1, NRIP1, OBI1, OLFML2A, OPN3, ORC1, OSMR, P3H2, P4HA2,
PAPSS2, PARM1, PCOLCE2, PCP4, PDSS1, PDZK1, PEG10, PELI1, PGCKA1, PGGT1B, PGR, PHLDA1, PLAC1, PLAT, PLK1, PMAIP1, PNP, POGLUT1, POLQ, POLR3G, POP1, PPIF, PROCR, PRSS23, PSTPIP2,
PTBP3, PTGES, PTGS2, PUM3, PUS1, PUS7, RAB31, RAD54L, RAI14, RASGRP1, RBBP8, RBL1, REEP1, RELB, RFC3, RFC5, RHOBTB3, RIPK1, RLN2, RUBCNL, S100A7, SAA2, SDC2, SEC14L2, SEMA3C,
SERPINA3, SERPINA5, SERPINB8, SERPINE2, SGK1, SGK3, SGPP1, SHCBP1, SIAH2, SIK1, SLC19A2, SLC27A2, SLC2A6, SLC35C1, SLC39A14, SLC39A6, SLC39A8, SLC47A1, SLC7A11, SLC7A5, SLC7A6, SLCO4A1, SNHG3, SOD2, SOX3,
SRM, SRPRB, SSR3, STC2, SUV39H2, SYBU, SYNE3, TCN1, TENT5A, TFF1, TFF2, TFPI2, TGDS, THBD, TIPARP, TLCD3A, TLR2, TMA16, TMED2, TMEM158, TMEM38B, TMEM43, TMPRSS11E, TMPRSS3, TNFAIP3,
TNFRSF11B, TPD52L1, TSPAN5, TTR, TUBA4A, TUBB6, TWNK, UBIAD1, UCK2, UGDH, UGT2B15, UGT2B28, URB2, UTP20, WDR12, WDR4, WDR76, WDR77, XPO4, ZC3H12A, ZFY, ZNF215, ZNF257

Down-regulated or lower (302):
A2M, ABCC4, ABCC5, ABCG1, ABLIM3, ACKR3, ACP3, ACP6, ACSL3, ACSS3, ADAM2, ADIRF, ADRA2C, AHNAK, AKR1B10, ALAD, ALDH4A1, ALDH6A1, AMOTL2, ANGPTL4, ANKRD36B, ANXA3, APBB3, APOD, AR,
ARL4A, ARL6IP5, ASB9, ATP2C2, ATP6V0A4, ATP6V0E2, ATP7A, ATP7B, ATP8A1, ATXN1, AUH, BAHCC1, BAMBI, BBS1, BCAS1, BCAS3, BIK, BLNK, C1orf115, CA5B, CALML5, CAMK2N1, CBX6, CCNG2, CCNO,
CEACAM6, CERK, CERS4, CERT1, CHD3, CLC, CLMN, CLU, CORO2A, CRIP2, CRISP3, CRYBG1, CSAD, CSTA, CTNND2, CTSF, CTSH, CTSO, CUL7, CXADR, CXXC4, CYP2C8, CYP4B1, DAB2, DBP,
DHRS3, DNAJB2, DNASE1, EAF2, ECH1, ECI2, EFEMP1, EFHD1, EHD3, ELF5, ENC1, EPB41L5, ERBB4, ETHE1, FAM114A1, FAM13A, FBP1, FGF13, FGGY, FOLH1B, FZD4, GALNT6, GALT, GATA3, GCNT1,
GDPD3, GGT1, GLCE, GNAI1, GNAI2, GNE, GOLGA2, GPNMB, GRB14, GSAP, GSTA4, GUSBP15, GUSBP3, H2AC11, H2AC6, H2BC4, H2BC5, H3C10, HCAR3, HCFC1R1, HDAC7, HEY1, HILPDA, HOPX, ID2B,
IFI44L, IFIT1, IGFBP3, IGFBP5, IL1R1, ING4, INHBB, INSIG2, IRF6, IRF9, ITM2C, KAT2B, KCNN2, KLHL24, KRT81, LAMB1, LAMB2, LARP6, LDOC1, LIMA1, LIN7A, LIN7B, LINC03124, LMCD1, LMO3,
LOC100272216, LOC100288939, LOC100507424, LOC100510692, LRRC75B, LTBP2, LY6G5C, LYPD3, MAGED2, MAN1C1, MB, MBOAT2, MEGF8, MIA3, MPDZ, MT1F, MT1X, MXD4, MYLIP, MYO18A, NAIP, NBEA, NEIL1, NELL2, NIBAN1,
NINL, NIPSNAP1, NR1D2, OAS1, OBSL1, ODAM, ORAI3, PADI2, PAK6, PALMD, PAQR6, PARP8, PDZD2, PHYH, PIAS3, PIK3IP1, PIN1, PLCD1, PLD3, PLEKHB1, PLGLA, PLGLB1, PLPPR2, PMEL, PMP22,
POLR1HASP, PPFIA2, PPL, PPOX, PPP1R3C, PPP1R9A, PRR5-ARHGAP8, PRSS8, PTK6, PTPN13, PTPRF, PTPRU, PVALB, QPRT, RAB26, RAB27B, RAB29, RAC3, RASA4, RBKS, RETREG1, RHOBTB2, RIN2, RNF43, ROGDI,
RPRM, RPS6KA5, RTN2, RUNDC3B, RUNX1T1, RXRA, SASH1, SATB1, SEC14L5, SECISBP2L, SELENBP1, SELENOP, SEMA3E, SERPINI1, SGCG, SGSM2, SH2D4A, SHROOM2, SIDT1, SLC12A5, SLC17A5, SLC24A3, SLC2A10, SLC4A8, SLC67A1,
SLIT2, SMYD3, SNURF, SORL1, SPANXB1, SPANXC, SSBP2, ST3GAL1, STON1, SUOX, SYCP2, SYNC, SYNJ2BP, SYT1, SYT17, SYTL2, TBC1D8B, TBX3, TCEA2, TFPI, TGFB3, THBS3, TLE2, TM4SF1, TM7SF3,
TMPRSS4, TNFSF10, TNS2, TPK1, TRAM2, TSPAN1, TSPAN12, TSPAN8, TXNIP, UBE2L6, UCP2, UPK1A, VEGFC, VPS37A, VTCN1, WASHC3, ZBTB10, ZCCHC24, ZDHHC11, ZMYM3, ZNF185, ZNF211, ZNF329, ZNF613, ZNF750,
ZNF804A, ZNF91

Gene set: estradiol_human_MCF-7 cells_GDS4052_ligand:265
Study: GDS4052
